Organism: Homo sapiens
Source: Enrichr library LINCS L1000 Chem Pert Consensus Sigs
Set type: genes differentially expressed after treatment with a drug or compound
Resource: https://maayanlab.cloud/sigcom-lincs/#/Download

Up-regulated or higher (245):
ABAT, ABCA3, ABCC3, ABCC4, ACKR1, ACOT7, ADAM12, ADO, AGRN, AKR1B1, ALAS2, ALDH1A3, AMIGO2, ANGPT1, AQP1, ASCL1, ATXN1, B4GALT5, BASP1, BICC1, BLNK, BMI1, BPIFA1, BST2, C7,
CACNA2D2, CAMKK2, CBS, CCDC6, CCL19, CCL21, CCL22, CCL4, CD200, CDH2, CDH6, CDYL, CHD1L, CHL1, CHRDL1, CHST3, CLDN15, CLIC2, CRYAB, CRYM, CSNK1A1, CSNK1G3, CSPG5, CTSC, CXCL12,
CXCL13, CYB5A, CYP1B1, DAPK1, DCX, DDB2, DHRS2, DNAJA3, DOK5, DPYSL3, DTX4, DUSP2, EEF1A2, EGR2, EGR3, EMP2, ETV5, FABP4, FAM216A, FASN, FHOD1, FOXD1, FUT8, G0S2, GAL,
GAREM1, GLS, GNAL, GNG11, GOLGA8A, GPX7, HAT1, HEATR1, HLA-DPB1, HOMER1, HPGD, HS2ST1, HS3ST1, HSPA1A, HSPA8, IGF2BP2, IGSF3, INTS6, IRF8, ITGA3, JAM2, JMJD6, KCNE4, KIF14, KLF10,
KLRK1, KMO, L1CAM, LAMB3, LAPTM4B, LGALS3BP, LIF, LPCAT1, LPL, LSM5, LTBP3, LY6E, LYN, LYPD1, MAMLD1, MAOA, MATN2, MEIS1, MFAP3L, MGLL, MIA, MICAL2, MIOS, MMP19, MN1,
MRC2, MS4A1, MSC, MT1M, NBPF10, NLGN4X, NNMT, NOTCH2NLA, NPAS2, NPY, NR3C1, NSF, NSG1, NSG2, NUP210, OBSL1, OSBPL10, OSMR, OXTR, P3H4, PAX5, PBX3, PCSK1N, PDE10A, PDZK1IP1,
PENK, PHTF2, PKNOX1, PLA1A, PLEK, POGLUT2, PPBP, PPP1R1A, PPP1R3C, PPP2R3A, PRKD1, PRKD3, PSCA, PTDSS1, PTGIS, PTGS2, PTN, RAD54B, RAMP1, RBL2, RBM15, RBM5, RCN1, REEP1, RELN,
REV1, RPL10, RRAS2, RRP12, SCG2, SCG5, SCGB1A1, SCNN1B, SCUBE2, SEL1L3, SEMA3C, SEMA5A, SERPINE2, SEZ6L2, SFTPA2, SFTPC, SIKE1, SLAMF7, SLC1A1, SLC39A6, SLC3A1, SLC43A3, SLC4A1, SLC4A7, SLC75A1,
SMS, SPART, SPINK1, SPINK2, SPON1, SRC, SST, STK17A, STRA6, TARP, TCF21, TEX10, TEX30, TFPI, TGM2, THBS4, TIMM9, TM4SF4, TMEM100, TMOD1, TNC, TNKS, TNS1, TNXB, TRAPPC3,
TRIP10, TSC22D1, TSPAN8, TTC39A, TXNDC9, TXNIP, UGCG, UGT2B28, UTP11, VAMP8, WASF1, WASL, WNT5A, WT1, XPO7, ZCCHC24, ZEB2, ZFPM2, ZNF22, ZNF432

Down-regulated or lower (241):
RARRES1, JCHAIN, PLK2, BTBD3, ITGAM, CHPT1, FIS1, MRPL34, PAPSS1, S100P, TAGLN, GALNT6, CLCA1, AUTS2, TCTA, P2RY13, ENPP4, RHOB, FCGBP, APOBEC3A, HLA-DQA1, TAX1BP3, TCN1, AHNAK2, ACOT13,
EIF1AY, ALDH6A1, SYT1, MMP12, ACKR3, AKIRIN1, DYSF, SLC2A3, MERTK, PLBD1, KRT6A, BAG3, LYPD3, SERPINF1, MRPL57, GRIA2, C5AR1, ESM1, FCGR2A, C3AR1, MUC2, LRRC1, LEF1, IVNS1ABP, NMRK1,
ALDH2, CSGALNACT1, PCSK1, KLF5, SNX5, PYCARD, POU4F1, CEACAM1, CST1, MAN1C1, SELENOP, PELI2, CDK2AP1, ALDH1A1, ANXA3, MGAM, LCP2, TMEM144, SERPINA1, GNAS, OLFM4, CDS2, NKX3-1, CDCA4, HEBP2,
KCNJ2, TRIM29, RNF128, TBC1D4, NR4A2, KIF16B, CBX7, NELL2, PLS3, FXYD3, TBX3, COL6A2, ALDH3A2, TDP2, PVALB, VSNL1, CD163, LXN, CXADR, SLC31A2, GPX2, TACSTD2, BCL3, FCGR3B, GIMAP6,
ADD3, EFNA1, CLEC5A, MZB1, PLEKHB1, F5, RCBTB2, S100A9, TKTL1, NUDT15, ADA2, DUSP6, NINJ1, PERP, RCAN2, ANG, ENPP2, RNASET2, ID1, FPR1, PFKFB2, STK38L, CKAP4, PANK2, NEBL,
SLC25A6, KDM5D, FGFR3, PCNA, NID2, HSD11B2, RIN2, PGAM1, NFE2L3, CST3, TMEM230, WASHC4, LEFTY1, SPINK4, PAK1, LGR5, IFITM1, FERMT1, CSTA, LPAR6, CD14, MUC4, PI3, CCDC86, TNFSF10,
LY96, GCH1, COL5A2, E2F2, RELB, SERINC5, CLNS1A, PLEKHA1, MARCKSL1, SLC47A1, GGH, VAMP1, TSHR, HHEX, FYB1, HK2, ACAA1, IQGAP2, GSTK1, CD99, RRAS, EPB41L4B, CYP26B1, PLXNC1, CAPNS1,
CYP4F3, FOXG1, NQO2, SPRR1B, RXYLT1, ID3, BMP4, DNASE1L1, CTSB, CST4, TACC1, CDH1, PER2, CCR1, CLCA4, CCN2, SH3BP4, PLPP3, SHTN1, RRS1, MAGEA4, SCGB2A2, POSTN, JAG1, OXA1L,
NR3C2, TREM1, GJA1, GLCE, RETREG1, TPPP3, NRN1, ARHGAP32, TMEM123, REXO2, DHCR7, FCER1G, S100A8, EPHX1, F2RL1, FBXO2, NAMPT, NOX1, GALC, FCN1, CLEC7A, CXCL10, PSAP, LTF, BPI,
DSC3, ZNF91, GPR65, PTP4A1, CASP10, OTULINL, QDPR, RGCC, ANGPT2, STC1, S100A12, CEACAM8, RPS4Y1, SQOR, SCD5, DACH1

Set: BAY-598
